CPC006 HT29 24H-r406-10.0
Homo sapiens, Enrichr library LINCS L1000 Chem Pert

Set type: genes differentially expressed after treatment with a drug or compound
Resource: https://clue.io/

Up-regulated or higher (97):
- ACO2 (aconitase 2)
- ACSL1 (acyl-CoA synthetase long chain family member 1)
- ACTB (actin beta)
- ADA (adenosine deaminase)
- ADCY9 (adenylate cyclase 9)
- ADSL (adenylosuccinate lyase)
- AKR1C3 (aldo-keto reductase family 1 member C3)
- ALDH1L1 (aldehyde dehydrogenase 1 family member L1)
- ALDH4A1 (aldehyde dehydrogenase 4 family member A1)
- ALDH6A1 (aldehyde dehydrogenase 6 family member A1)
- ANK1 (ankyrin 1)
- APOC4 (apolipoprotein C4)
- APOD (apolipoprotein D)
- APOE (apolipoprotein E)
- APOOL (apolipoprotein O like)
- ASCL3 (achaete-scute family bHLH transcription factor 3)
- ASGR2 (asialoglycoprotein receptor 2)
- ASH1L (ASH1 like histone lysine methyltransferase)
- ASPM (assembly factor for spindle microtubules)
- ATF2 (activating transcription factor 2)
- ATXN2L (ataxin 2 like)
- BEX4 (brain expressed X-linked 4)
- BRCA2 (BRCA2 DNA repair associated)
- BRD3OS (BRD3 opposite strand)
- BTF3P11 (basic transcription factor 3 pseudogene 11)
- CALD1 (caldesmon 1)
- CALM3 (calmodulin 3)
- CAPN10 (calpain 10)
- CASKIN2 (CASK interacting protein 2)
- CAV2 (caveolin 2)
- CBLL1 (Cbl proto-oncogene like 1)
- CCDC144A (coiled-coil domain containing 144A)
- CCNA2 (cyclin A2)
- CD4 (CD4 molecule)
- CDC45 (cell division cycle 45)
- CDC5L (cell division cycle 5 like)
- CKAP4 (cytoskeleton associated protein 4)
- CLDN18 (claudin 18)
- CRKL (CRK like proto-oncogene, adaptor protein)
- CRY2 (cryptochrome circadian regulator 2)
- CRYZ (crystallin zeta)
- CYP2E1 (cytochrome P450 family 2 subfamily E member 1)
- CYP4A11 (cytochrome P450 family 4 subfamily A member 11)
- DST (dystonin)
- DUSP22 (dual specificity phosphatase 22)
- DYNC1LI2 (dynein cytoplasmic 1 light intermediate chain 2)
- EBP (EBP cholestenol delta-isomerase)
- EDAR (ectodysplasin A receptor)
- EFCAB11 (EF-hand calcium binding domain 11)
- EIF1AX (eukaryotic translation initiation factor 1A X-linked)
- ELK4 (ETS transcription factor ELK4)
- EPAS1 (endothelial PAS domain protein 1)
- EPRS1 (glutamyl-prolyl-tRNA synthetase 1)
- ESRP1 (epithelial splicing regulatory protein 1)
- EXD3 (exonuclease 3'-5' domain containing 3)
- FASTKD2 (FASTK mitochondrial RNA regulator 2)
- FEV (FEV transcription factor, ETS family member)
- FZD9 (frizzled class receptor 9)
- G6PC2 (glucose-6-phosphatase catalytic subunit 2)
- GATA1 (GATA binding protein 1)
- GFI1 (growth factor independent 1 transcriptional repressor)
- GNAI2 (G protein subunit alpha i2)
- GNL3L (G protein nucleolar 3 like)
- GREB1 (growth regulating estrogen receptor binding 1)
- GRIN1 (glutamate ionotropic receptor NMDA type subunit 1)
- H3C3 (H3 clustered histone 3)
- HEXIM1 (HEXIM P-TEFb complex subunit 1)
- ICAM2 (intercellular adhesion molecule 2)
- IDUA (alpha-L-iduronidase)
- IFT122 (intraflagellar transport 122)
- IGHM (immunoglobulin heavy constant mu)
- IL12A (interleukin 12A)
- ITSN1 (intersectin 1)
- KCND2 (potassium voltage-gated channel subfamily D member 2)
- KDM4A (lysine demethylase 4A)
- KLHL35 (kelch like family member 35)
- KRT84 (keratin 84)
- LBP (lipopolysaccharide binding protein)
- MAPRE3 (microtubule associated protein RP/EB family member 3)
- MARS1 (methionyl-tRNA synthetase 1)
- MPC2 (mitochondrial pyruvate carrier 2)
- NEU2 (neuraminidase 2)
- NPHP4 (nephrocystin 4)
- PAM16 (presequence translocase associated motor 16)
- PLS1 (plastin 1)
- PROS1 (protein S)
- RACK1 (receptor for activated C kinase 1)
- RELB (RELB proto-oncogene, NF-kB subunit)
- RGS9 (regulator of G protein signaling 9)
- SPAG7 (sperm associated antigen 7)
- TCTA (T cell leukemia translocation altered)
- TRPM3 (transient receptor potential cation channel subfamily M member 3)
- TSKU (tsukushi, small leucine rich proteoglycan)
- VCL (vinculin)
- WSB1 (WD repeat and SOCS box containing 1)
- ZWILCH (zwilch kinetochore protein)
- ZWINT (ZW10 interacting kinetochore protein)

Down-regulated or lower (105):
- GPX7 (glutathione peroxidase 7)
- BHLHE40 (basic helix-loop-helix family member e40)
- KNOP1 (lysine rich nucleolar protein 1)
- EED (embryonic ectoderm development)
- ARHGAP28 (Rho GTPase activating protein 28)
- MVB12B (multivesicular body subunit 12B)
- CCPG1 (cell cycle progression 1)
- RALGDS (ral guanine nucleotide dissociation stimulator)
- C6orf47 (chromosome 6 open reading frame 47)
- CACNA1I (calcium voltage-gated channel subunit alpha1 I)
- ABCA2 (ATP binding cassette subfamily A member 2)
- ALAD (aminolevulinate dehydratase)
- ARHGAP26 (Rho GTPase activating protein 26)
- DTNB (dystrobrevin beta)
- STAT5B (signal transducer and activator of transcription 5B)
- BDH2 (3-hydroxybutyrate dehydrogenase 2)
- SH3BP5 (SH3 domain binding protein 5)
- GUCY1A2 (guanylate cyclase 1 soluble subunit alpha 2)
- DDR1 (discoidin domain receptor tyrosine kinase 1)
- IKBKB (inhibitor of nuclear factor kappa B kinase subunit beta)
- HAVCR1 (hepatitis A virus cellular receptor 1)
- ZNF821 (zinc finger protein 821)
- FBXO9 (F-box protein 9)
- RRP8 (ribosomal RNA processing 8)
- ANKRA2 (ankyrin repeat family A member 2)
- BOP1 (BOP1 ribosomal biogenesis factor)
- AHCYL2 (adenosylhomocysteinase like 2)
- ARHGAP25 (Rho GTPase activating protein 25)
- GP2 (glycoprotein 2)
- INO80B (INO80 complex subunit B)
- GFI1B (growth factor independent 1B transcriptional repressor)
- ASTN1 (astrotactin 1)
- CILP (cartilage intermediate layer protein)
- ALOX12 (arachidonate 12-lipoxygenase, 12S type)
- STK25 (serine/threonine kinase 25)
- CD7 (CD7 molecule)
- DNPH1 (2'-deoxynucleoside 5'-phosphate N-hydrolase 1)
- CHD9 (chromodomain helicase DNA binding protein 9)
- CNMD (chondromodulin)
- DHX34 (DExH-box helicase 34)
- LPGAT1 (lysophosphatidylglycerol acyltransferase 1)
- CDC40 (cell division cycle 40)
- KYAT3 (kynurenine aminotransferase 3)
- GMIP (GEM interacting protein)
- KNL1 (kinetochore scaffold 1)
- CHD7 (chromodomain helicase DNA binding protein 7)
- HGFAC (HGF activator)
- CDK5RAP3 (CDK5 regulatory subunit associated protein 3)
- AMACR (alpha-methylacyl-CoA racemase)
- DLEC1 (DLEC1 cilia and flagella associated protein)
- KHDC4 (KH domain containing 4, pre-mRNA splicing factor)
- SMC4 (structural maintenance of chromosomes 4)
- SLC37A4 (solute carrier family 37 member 4)
- ZNF862 (zinc finger protein 862)
- UBE3C (ubiquitin protein ligase E3C)
- CPS1 (carbamoyl-phosphate synthase 1)
- PRKACA (protein kinase cAMP-activated catalytic subunit alpha)
- KIF14 (kinesin family member 14)
- HCN2 (hyperpolarization activated cyclic nucleotide gated potassium and sodium channel 2)
- HUNK (hormonally up-regulated Neu-associated kinase)
- FERMT2 (FERM domain containing kindlin 2)
- FOLH1 (folate hydrolase 1)
- DNAL4 (dynein axonemal light chain 4)
- PRPF18 (pre-mRNA processing factor 18)
- GGTLC2 (gamma-glutamyltransferase light chain 2)
- ANK3 (ankyrin 3)
- ESR1 (estrogen receptor 1)
- ZNF83 (zinc finger protein 83)
- HMGCS1 (3-hydroxy-3-methylglutaryl-CoA synthase 1)
- GNAS (GNAS complex locus)
- DICER1 (dicer 1, ribonuclease III)
- CDKL5 (cyclin dependent kinase like 5)
- ANXA3 (annexin A3)
- ASB1 (ankyrin repeat and SOCS box containing 1)
- GNPDA1 (glucosamine-6-phosphate deaminase 1)
- GBP1 (guanylate binding protein 1)
- ATP5MJ (ATP synthase membrane subunit j)
- BMP1 (bone morphogenetic protein 1)
- ARHGAP29 (Rho GTPase activating protein 29)
- DEPDC5 (DEP domain containing 5, GATOR1 subcomplex subunit)
- ATP2A3 (ATPase sarcoplasmic/endoplasmic reticulum Ca2+ transporting 3)
- ADAM5 (ADAM metallopeptidase domain 5 (pseudogene))
- FAM149B1 (family with sequence similarity 149 member B1)
- DAXX (death domain associated protein)
- HFE (homeostatic iron regulator)
- CR2 (complement C3d receptor 2)
- FKBP6 (FKBP prolyl isomerase family member 6 (inactive))
- CABIN1 (calcineurin binding protein 1)
- AGFG2 (ArfGAP with FG repeats 2)
- ARF1 (ARF GTPase 1)
- CLPTM1 (CLPTM1 regulator of GABA type A receptor forward trafficking)
- TFDP1 (transcription factor Dp-1)
- BTD (biotinidase)
- AAK1 (AP2 associated kinase 1)
- GABPB1 (GA binding protein transcription factor subunit beta 1)
- AURKA (aurora kinase A)
- ASAP3 (ArfGAP with SH3 domain, ankyrin repeat and PH domain 3)
- CCDC85B (coiled-coil domain containing 85B)
- CHI3L1 (chitinase 3 like 1)
- ATP6V1D (ATPase H+ transporting V1 subunit D)
- BUB1B (BUB1 mitotic checkpoint serine/threonine kinase B)
- CA12 (carbonic anhydrase 12)
- IFNA2 (interferon alpha 2)
- CDH18 (cadherin 18)
- GABRG2 (gamma-aminobutyric acid type A receptor subunit gamma2)
